Gene set: LJP006 MDAMB231 24H-PD-0325901-3.33
Species: Homo sapiens
Database: Enrichr library LINCS L1000 Chem Pert
Set type: genes differentially expressed after treatment with a drug or compound
Resource: https://clue.io/

Up-regulated or higher (90):
- ACKR3 (atypical chemokine receptor 3)
- AK1 (adenylate kinase 1)
- AOPEP (aminopeptidase O (putative))
- ASS1 (argininosuccinate synthase 1)
- ATF3 (activating transcription factor 3)
- ATP6V0E1 (ATPase H+ transporting V0 subunit e1)
- BAMBI (BMP and activin membrane bound inhibitor)
- BLVRA (biliverdin reductase A)
- BTG2 (BTG anti-proliferation factor 2)
- C3 (complement C3)
- CAP2 (cyclase associated actin cytoskeleton regulatory protein 2)
- CBLB (Cbl proto-oncogene B)
- CCL20 (C-C motif chemokine ligand 20)
- CCNG2 (cyclin G2)
- CD55 (CD55 molecule (Cromer blood group))
- CDKN1B (cyclin dependent kinase inhibitor 1B)
- CDKN1C (cyclin dependent kinase inhibitor 1C)
- CELF2 (CUGBP Elav-like family member 2)
- CFB (complement factor B)
- CLIC5 (CLIC family member 5)
- CLU (clusterin)
- COL1A1 (collagen type I alpha 1 chain)
- DAPK1 (death associated protein kinase 1)
- DES (desmin)
- DHCR24 (24-dehydrocholesterol reductase)
- EFNA1 (ephrin A1)
- FHL1 (four and a half LIM domains 1)
- FILIP1L (filamin A interacting protein 1 like)
- FKBP1B (FKBP prolyl isomerase 1B)
- FOLR1 (folate receptor alpha)
- FOSL2 (FOS like 2, AP-1 transcription factor subunit)
- FOXO4 (forkhead box O4)
- FYN (FYN proto-oncogene, Src family tyrosine kinase)
- GATA6 (GATA binding protein 6)
- GOLGA8A (golgin A8 family member A)
- GOLGA8B (golgin A8 family member B)
- GPC1 (glypican 1)
- GSTM3 (glutathione S-transferase mu 3)
- HBB (hemoglobin subunit beta)
- HBP1 (HMG-box transcription factor 1)
- HMOX1 (heme oxygenase 1)
- HSPB8 (heat shock protein family B (small) member 8)
- ICAM1 (intercellular adhesion molecule 1)
- IFI27 (interferon alpha inducible protein 27)
- IGFBP3 (insulin like growth factor binding protein 3)
- IL1R1 (interleukin 1 receptor type 1)
- IL32 (interleukin 32)
- KDELR3 (KDEL endoplasmic reticulum protein retention receptor 3)
- KDM3A (lysine demethylase 3A)
- KLF9 (KLF transcription factor 9)
- KLHL24 (kelch like family member 24)
- KRT19 (keratin 19)
- LCN2 (lipocalin 2)
- MATN2 (matrilin 2)
- ME1 (malic enzyme 1)
- MFAP5 (microfibril associated protein 5)
- MUC1 (mucin 1, cell surface associated)
- MXI1 (MAX interactor 1, dimerization protein)
- MYL9 (myosin light chain 9)
- NEFL (neurofilament light chain)
- NEFM (neurofilament medium chain)
- NFKBIA (NFKB inhibitor alpha)
- NUPR1 (nuclear protein 1, transcriptional regulator)
- OPTN (optineurin)
- OSBPL9 (oxysterol binding protein like 9)
- OSR2 (odd-skipped related transciption factor 2)
- PALLD (palladin, cytoskeletal associated protein)
- PAN2 (poly(A) specific ribonuclease subunit PAN2)
- PDGFRL (platelet derived growth factor receptor like)
- PDZK1 (PDZ domain containing 1)
- PIK3C2B (phosphatidylinositol-4-phosphate 3-kinase catalytic subunit type 2 beta)
- PIR (pirin)
- PPIC (peptidylprolyl isomerase C)
- RETREG1 (reticulophagy regulator 1)
- RGS5 (regulator of G protein signaling 5)
- RHOQ (ras homolog family member Q)
- SIDT2 (SID1 transmembrane family member 2)
- SLC7A11 (solute carrier family 7 member 11)
- SPOCK2 (SPARC (osteonectin), cwcv and kazal like domains proteoglycan 2)
- TAGLN (transgelin)
- THBS2 (thrombospondin 2)
- TNNC1 (troponin C1, slow skeletal and cardiac type)
- TPD52L1 (TPD52 like 1)
- TPM1 (tropomyosin 1)
- TPM2 (tropomyosin 2)
- TPP1 (tripeptidyl peptidase 1)
- TTC39A (tetratricopeptide repeat domain 39A)
- UCHL1 (ubiquitin C-terminal hydrolase L1)
- YPEL5 (yippee like 5)
- ZFP36 (ZFP36 zinc finger CCCH-type)

Down-regulated or lower (79):
- BRCA1 (BRCA1 DNA repair associated)
- HMGA1 (high mobility group AT-hook 1)
- SOX9 (SRY-box transcription factor 9)
- ZWINT (ZW10 interacting kinetochore protein)
- MTHFD1 (methylenetetrahydrofolate dehydrogenase, cyclohydrolase and formyltetrahydrofolate synthetase 1)
- TGFA (transforming growth factor alpha)
- TMEM158 (transmembrane protein 158)
- CHEK1 (checkpoint kinase 1)
- MCM2 (minichromosome maintenance complex component 2)
- DTL (denticleless E3 ubiquitin protein ligase adapter)
- ICMT (isoprenylcysteine carboxyl methyltransferase)
- KCNN4 (potassium calcium-activated channel subfamily N member 4)
- HELLS (helicase, lymphoid specific)
- HSPH1 (heat shock protein family H (Hsp110) member 1)
- FOSL1 (FOS like 1, AP-1 transcription factor subunit)
- NIBAN1 (niban apoptosis regulator 1)
- RFC4 (replication factor C subunit 4)
- MELK (maternal embryonic leucine zipper kinase)
- ETV5 (ETS variant transcription factor 5)
- RFC3 (replication factor C subunit 3)
- SERPINE2 (serpin family E member 2)
- MYBL1 (MYB proto-oncogene like 1)
- CDC25A (cell division cycle 25A)
- CHST1 (carbohydrate sulfotransferase 1)
- PLAT (plasminogen activator, tissue type)
- RASA1 (RAS p21 protein activator 1)
- SPRY4 (sprouty RTK signaling antagonist 4)
- DNAJC9 (DnaJ heat shock protein family (Hsp40) member C9)
- TMPO (thymopoietin)
- EZH2 (enhancer of zeste 2 polycomb repressive complex 2 subunit)
- PRIM1 (DNA primase subunit 1)
- ETV1 (ETS variant transcription factor 1)
- GINS2 (GINS complex subunit 2)
- MCM7 (minichromosome maintenance complex component 7)
- CDK1 (cyclin dependent kinase 1)
- CLC (Charcot-Leyden crystal galectin)
- ALDH1A3 (aldehyde dehydrogenase 1 family member A3)
- CEACAM6 (CEA cell adhesion molecule 6)
- CDC7 (cell division cycle 7)
- CENPU (centromere protein U)
- SLCO4A1 (solute carrier organic anion transporter family member 4A1)
- UBR7 (ubiquitin protein ligase E3 component n-recognin 7)
- RRM2 (ribonucleotide reductase regulatory subunit M2)
- PHLDA1 (pleckstrin homology like domain family A member 1)
- PNP (purine nucleoside phosphorylase)
- TRIB2 (tribbles pseudokinase 2)
- PCNA (proliferating cell nuclear antigen)
- GEM (GTP binding protein overexpressed in skeletal muscle)
- STX1A (syntaxin 1A)
- HNRNPAB (heterogeneous nuclear ribonucleoprotein A/B)
- MCM6 (minichromosome maintenance complex component 6)
- MCM3 (minichromosome maintenance complex component 3)
- POLE2 (DNA polymerase epsilon 2, accessory subunit)
- DBF4 (DBF4-CDC7 kinase regulatory subunit)
- ACYP1 (acylphosphatase 1)
- RFC5 (replication factor C subunit 5)
- GINS1 (GINS complex subunit 1)
- CCL19 (C-C motif chemokine ligand 19)
- HES1 (hes family bHLH transcription factor 1)
- MMP1 (matrix metallopeptidase 1)
- RAD51AP1 (RAD51 associated protein 1)
- MCM10 (minichromosome maintenance 10 replication initiation factor)
- CDC6 (cell division cycle 6)
- H4C3 (H4 clustered histone 3)
- MCM4 (minichromosome maintenance complex component 4)
- CXCL9 (C-X-C motif chemokine ligand 9)
- EREG (epiregulin)
- ENC1 (ectodermal-neural cortex 1)
- SPRY2 (sprouty RTK signaling antagonist 2)
- NET1 (neuroepithelial cell transforming 1)
- DUSP6 (dual specificity phosphatase 6)
- MCM5 (minichromosome maintenance complex component 5)
- HSP90AA1 (heat shock protein 90 alpha family class A member 1)
- MMP9 (matrix metallopeptidase 9)
- ADAM19 (ADAM metallopeptidase domain 19)
- CHI3L1 (chitinase 3 like 1)
- FEN1 (flap structure-specific endonuclease 1)
- KRT23 (keratin 23)
- DSCC1 (DNA replication and sister chromatid cohesion 1)
